Organism: Homo sapiens
Source: Harmonizome dataset LINCS L1000 CMAP Chemical Perturbation Consensus Signatures
Set type: small molecule perturbation
Association: gene-small molecule associations by differential expression of gene following small molecule perturbation
Measurement: gene expression by L1000 assay

Increased expression (198):
AGL, ZNF395, ADAMTSL3, MAL, ADAM19, ELL, PCBP2, LAMC1, RGS5, HSPB1, DYSF, MRC2, SH3PXD2A, FTSJ1, MZB1, FNDC3B, JUP, TUBB2A, DTX4, ZNF335, CDR2L, CCND1, GPI, PLSCR4, DEPTOR,
EFEMP2, SPARC, DUSP22, STAP2, JAM3, YWHAH, ARHGAP22, PLAAT2, OLFML2A, LRRK1, TNS3, RHOH, IRAK3, LHPP, PDK2, SNRPF, MYL9, MED13, GREB1L, ABCA1, IL17RA, GALNT2, JCHAIN, DDX49, TOR4A,
EIF4B, KCNJ15, RTL8C, PCF11, RPS20, PTP4A3, VWA8, CDK14, SPTBN1, MAP4, TZMP1, MYLK, PLPBP, MAG, SNX7, UPF1, TLN2, TG, DIS3, KXD1, EFNB2, ZNF430, ARID3A, FAM193B, PELI2,
TNFRSF17, BBOX1, COPE, TFEB, NEBL, IFITM3, AGPS, RPL27A, GMEB1, MTHFD1, MTUS2, FAM174C, MAP7D3, ZNF93, TIMP3, FBRS, MILR1, SYNJ2, MYH9, CSF1, CLIP3, RREB1, RASGRP1, KLF7, ABLIM1,
HMGA2, PDGFRB, GATAD2A, TP53BP2, ZNF85, SUGCT, DBP, FBXL2, CORO1A, FAIM, KCNA3, POU2AF1, CNTNAP1, WAC, DCAF10, CDK18, MCC, MYL6B, STARD13, TADA3, TSC1, TNIP2, CACTIN, PLPP3, NDUFS7,
SHFL, SYT2, SOWAHC, FLNC, BANK1, PDCD5, TBC1D8B, TNRC6B, CDX1, RCBTB2, DNAJC1, PTPRCAP, ARMC6, SRRM1, UNC5B, CNN2, PRKCI, PSMB3, FANCL, CDH6, JCAD, FABP2, EIF3I, ARHGEF16, SLC2A1,
MYOG, CAPG, KLF9, SMG5, SPAG7, SATB1, VASP, WWOX, CSDC2, RHBDF2, DAPK2, SLC39A4, HMHB1, IRAG2, LAX1, TGFB1I1, PAQR6, SPIN1, AVIL, CYP2J2, PABPC4, CDHR1, DIRAS2, TCTN2, ANKS1A,
FAM32A, CMAHP, PTGDR2, ALAD, CD53, SERPING1, FHL3, IFITM1, RPP38, PPP1R11, VDAC1, SEC14L5, DDAH2, DUSP3, KAT2A, ZC3HAV1, KCNJ2, FAM50B, SLC28A1, CCND2, CORO2B, MCAM, MARK4

Decreased expression (278):
EFNB3, WIF1, TSPYL1, PANK2, PRPS1L1, P3H4, HADHA, DECR1, SEPHS2, ASB4, ROBO1, H2AP, ATP6V0B, ROPN1B, SEC24B, ING2, DUS2, RAB5IF, AKT1, KDM4D, METTL9, GNPTAB, ISOC1, LYZL6, PGAP1,
OR7A17, ADPGK, PPP2R3C, IRF2, KIF5C, LRRC49, ABCC2, RAE1, RLN1, NUP43, ATXN7L1, INSL4, FBXO22, S100A3, ACTL8, ETF1, TMEM165, GAPDHS, PYGO1, LCMT1, HLA-DMA, NFATC2IP, H4C7, ADGRG6, ARL4A,
PARP11, GALR1, ZPBP, OR11A1, TOP2B, KDELR2, ZNF200, WDR25, USP1, PARG, CBX3, SERPINB7, BLCAP, PPA2, KLRC3, PVT1, TMCO1, COASY, COG5, ACSBG2, MIOS, CCT6B, MRTFB, KRTAP2-4, GOLM1,
IFNW1, ADGRG2, MYBL1, MC3R, ORC5, CENPU, ATP6V0E1, LDAH, PHF14, COL9A1, SYNGR4, TTC19, PHTF2, FAT1, AKAP7, WTAP, PPIE, APOH, PCDHB8, TSSK1B, ANKRD7, ZNF764, GPR137B, PCMT1, APH1B,
LOC283683, AAGAB, TRAPPC4, PMCH, TSSK2, EIF5A2, METAP1, ARFIP1, TRAIP, SRD5A3, SFT2D2, CCT6A, IL2, FECH, MLANA, GRIK2, GAD1, KAZALD1, ZNF266, ZNF391, CENPQ, PLEKHB2, PTTG1IP, LACTB2, SOX5,
ERVMER34-1, KATNA1, SFMBT1, SLC38A6, COQ3, ASCC3, DCLRE1A, IL13RA2, ZNF654, TMA16, HOMER1, CLGN, FRK, IL4, C17orf75, ADH5, ZNF839, VPS41, SEC22A, FDFT1, CCDC70, C1GALT1C1, ETNK1, ACSL1, MRM2,
CDC73, AGO4, PRM1, LAMA1, CIDEC, DPF1, KLHL25, NUDT6, N4BP2L2, ARHGAP28, LDHAL6B, CETN3, SI, TWIST1, GNPDA1, MNS1, SEMA4F, TMEM62, KYNU, LSM8, SHCBP1L, LGI2, POLG2, TM9SF2, KRT31,
PDK3, ZMYM1, SLC35A3, IRX4, CCDC181, MYO16, PIGL, H2AC18, TXNRD3, MMP20, CIRBP, ZNF460, AGFG1, DMP1, LYPD1, PDHA2, EXO1, FAM111A, TOMM34, ACTL7A, BRDT, IFT56, S1PR5, H4C1, PGK2,
LRP2BP, C3orf52, ICA1, VKORC1, OR2F2, PTPRH, KLHL7, BRINP3, TMEM127, CIDEA, BRD9, TMX2, NPAS2, EXOSC9, TAS2R13, PDYN, ANXA13, CARD14, AKAP3, OGN, H2BC21, EYA1, CITED1, NKX2-5, BLVRA,
KLRD1, RTN1, RNASE1, ADRB2, PIGN, PCSK1N, RGS20, UNC50, DPEP3, DLL3, H2AC14, INTS15, NIPSNAP2, NAGK, XPO6, GCNT3, GJA5, WNT3, CFAP46, ZNF440, PTGS2, HOXD11, CNMD, PAX3, HEXB,
PPP4R4, CNTN1, CLUHP3, TM4SF20, THAP10, GABRA2, DNA2, KCNJ10, CYLC2, SMPD3, ZNF606, ZMPSTE24, LGSN, ATP6V0A4, ELF5, HERC2P3, FGF3, STAMBP, PIK3R3, PRKAR1A, DKK1, GNAT3, HLA-DRB6, PPCS, THAP9-AS1,
SUSD5, NPBWR2, YTHDF2

Gene list: BRD-K44298652
